MCF7 FILGOTINIB 10UM 24H
Homo sapiens, Enrichr library Sciplex Drug Perturbation Signatures 2025

Set type: genes differentially expressed after treatment with a drug or compound
Resource: https://jaspar.elixir.no/

Up-regulated or higher (498):
ABHD11 ABHD18 ACBD6 ACSL3 ACTN4 ADISSP AGAP1 AGPAT3 ALDH5A1 ANK3 ANKRD50 AP1S3 AP3D1 APP ARFGEF2 ARHGAP24 ARID2 ARIH1 ARMH4 ARPC2 ARRDC1 ASCC3 ASTN2 ATF6B ATG2B
ATOSA ATP13A2 ATP1B1 ATP5F1E ATP6AP1 ATP6V0B ATRNL1 ATXN7 AUP1 AURKAIP1 AVEN B4GALT1 BAG3 BASP1 BCAS2 BCAS3 BCL2 BIRC6 BRD4 BTBD1 BUD23 CA2 CALM2 CALML5 CAPN1
CAPNS1 CARM1 CBFA2T3 CBX4 CCDC170 CCDC47 CCND1 CCNK CCT3 CD9 CDC42 CDH18 CDPF1 CDR2 CELSR2 CEP350 CFAP161 CGN CHCHD3 CLDN4 CLIC3 CLINT1 CLPTM1 CLU CMBL
CMTM4 CNKSR3 CNNM4 COG5 COPB1 CORO1B COX6A1 COX8A CPNE3 CREB3L2 CRIP2 CSDE1 CTNND1 CTNND2 CTSA CUEDC1 CYB561 CYRIB DAD1 DBNDD1 DCAF4 DCAF7 DCLK1 DDX23 DDX27
DDX41 DLG5 DOCK6 DPP9 DPYD DSTN ECHDC2 EDF1 EEF1A2 EEF1D EEIG1 EIF2AK3 ELOVL2 EMP2 ENO1 ENSA EPB41L5 EPN2 EPRS1 ERBB4 ERCC6L2 ERLEC1 ERRFI1 ESR1 ETFA
EZR FAF2 FAM174B FAM193A FAM91A1 FASN FAU FBXO22 FBXW11 FBXW5 FGF13 FKBP4 FLOT1 FLOT2 FNBP1 FOXA1 FTSJ3 FUT8 FZD6 GAB2 GALNT15 GAN GANAB GDF15 GIPC1
GMCL1 GMDS GNA12 GNAI2 GNB1 GNG12 GNGT1 GOLGA2 GOLGA3 GOLGA8B GPATCH2 GPC6 GPD2 GPR137 GPRC5A GREB1L GRINA GSE1 GTF3C1 H4C8 HCFC1 HDLBP HIVEP3 HMGB1 HNRNPA1
HNRNPH1 HOOK2 HRNR HS6ST3 HSP90AA1 HSPA4 HSPA8 HSPH1 HYOU1 IER2 IER3 IGBP1 IGF1R IGFBP4 INTS1 INVS IQGAP1 IREB2 ISG20L2 ITGB4 KAZN KDELR1 KDM4B KDM5B KHDC4
KIAA0319L KIAA0513 KLHL23 KLHL28 KMT2A KPNA4 KPNB1 KRT18 KRT19 KRT8 LAPTM4B LARGE1 LCOR LDLRAD4 LGALS3 LITAF LLGL2 LMAN2 LMBRD1 LMCD1 LPGAT1 LPP LRSAM1 LSG1 LTAP1
LTB4R MACROD2 MALRD1 MAP2K1 MAP3K13 MAP3K2 MBD5 MBOAT7 MDM2 MDM4 MDN1 MECOM MESD METTL16 MGLL MGST1 MINK1 MLPH MROH1 MRPL13 MRPL20 MRPL4 MRPS21 MRPS31 MSI2
MTDH MTPN MYADM MYO15B MYO1E MYO5A MYO9B MYOF NCAM2 NCKAP5 NDUFB9 NFATC2IP NFE2L1 NFE2L2 NHERF1 NIBAN2 NINJ1 NKTR NONO NOS1AP NQO1 NR4A1 NR6A1 NUFIP2 OPA3
OSER1 OTUD4 P4HB PA2G4 PACS1 PBX1 PCSK6 PDCD4 PDE8A PDZRN3 PEMT PGPEP1 PKNOX1 PLCB1 PLEKHF2 PLOD3 PLXDC2 PMS1 PPIA PPIL4 PPL PPP1R12A PPP3CA PREPL PREX1
PRICKLE2 PRKAR2A PRKCE PRKCH PRKCSH PRKRIP1 PROC PRPF3 PRPF6 PRPF8 PRRC2B PSMB7 PTP4A2 PTPN1 PTPN12 PTPRF PTPRJ PTPRK PUF60 PURA PXMP2 QPCTL QRICH1 RABEP1 RAD23A
RAD23B RAP1B RBM25 RBM47 RBM6 RBMX RERE REST REV3L RFWD3 RGS17 RHEB RNF103-CHMP3 RPL14 RPL18 RPL18A RPL19 RPL27 RPL28 RPL30 RPL35A RPL37 RPL9 RPLP1 RPS11
RPS12 RPS13 RPS14 RPS15A RPS16 RPS20 RPS23 RPS5 RPS7 RRP12 RSL24D1 RSRC1 S100A14 SACK1B SAE1 SAMD12 SAP30BP SASH1 SCAF11 SCAP SCYL1 SECISBP2L SET SEZ6L2 SH3BP4
SIKE1 SIL1 SKIL SLC12A2 SLC12A9 SLC24A3 SLC25A25 SLC25A43 SLC27A4 SLC2A1 SLC33A1 SLC35B1 SLC38A1 SLC39A6 SLC44A2 SLC4A10 SLC6A6 SLC7A5 SLC9A2 SMARCC2 SMIM14 SMYD3 SNRNP200 SNRPB SNX4
SPATS2 SPATS2L SPDEF SPINT1 SPRED2 SPTSSB SRRM1 SRSF4 SSR3 ST3GAL1 ST8SIA4 STARD10 STARD13 STC1 STC2 STT3A STX12 STX16 STYXL1 SYCP2 SYNJ2BP SYT12 SYTL2 TAF13 TAF7
TAOK3 TASOR2 TAX1BP1 TBC1D8 TBC1D9 TCF7L2 TEX14 TFF1 THBS1 THOC7 THSD4 TIAM2 TIMP3 TKT TLN1 TMBIM6 TMCO1 TMEM167A TMEM184C TMEM192 TMEM223 TMEM229B TMEM64 TMPRSS4 TNFRSF12A
TNPO2 TOB1 TOM1L2 TP53 TPM4 TPR TRMT112 TRPS1 TSC22D2 TSPAN12 TSPAN15 TTC17 TTC3 TTF1 TUFM TYW1B UBA1 UBA52 UBB UBE2N UGDH URB1 USP11 VCL VMP1
VPS28 VPS72 WASL WBP11 WDR43 WIPF1 WWP1 XIAP XRCC5 YBX3 YWHAB ZBTB45 ZBTB7B ZFAND3 ZHX2 ZHX3 ZNF331 ZNF721 ZNF75D ZNF83 ZNRF1 ZRANB3 ZZEF1

Down-regulated or lower (500):
ABCA12, ABCA5, ABCC5, ACACA, ACTR10, ADAM17, ADAMTS17, ADAR, ADCY1, ADGRG6, ADGRV1, ADNP, AGR2, AHCTF1, AKAP13, AMBRA1, AMZ1, ANAPC1, ANAPC5, ANKRD11, ANKRD13C, ANKRD27, ANKRD28, ANKS1A, ANKS1B,
ANXA7, AP2B1, APBB2, APOLD1, APPBP2, APRT, AREG, ARFGEF1, ARID1A, ARID1B, ARID4A, ARID5B, ARL15, ARMC8, ASAP2, ASPM, ATAD2, ATAD2B, ATF5, ATP1A4, ATP2B4, ATP9A, ATRX, ATXN1, BAZ1A,
BAZ2B, BDP1, BLVRB, BMP7, BMPR2, BPTF, BRCA1, BRCA2, BRD10, BRIP1, BRWD1, BTBD7, CADPS2, CALM1, CALR, CAMK1D, CAMKMT, CAMSAP2, CANX, CAPRIN1, CBX1, CBX5, CCAR1, CCDC125, CCNI,
CDK6, CDKAL1, CDV3, CELF1, CELSR1, CENPE, CFAP44, CHD6, CHEK2, CIP2A, CLSTN2, CLTC, COL4A5, COP1, CPSF1, CREBBP, CRK, CSNK2A2, CTNNA1, CTSD, CYBA, DAAM1, DARS1, DBI, DCDC2,
DDX17, DDX46, DDX6, DENND1A, DENND4C, DENR, DGKH, DHDDS, DHX9, DIDO1, DIP2B, DIP2C, DNAJC1, DNAJC11, DNMBP, DOCK8, DPH6, DSCAM, DSPP, DSTYK, DTNB, DYNC1H1, EEF2, EHMT1, EIF2AK2,
EIF3B, EIF3E, ELP2, EPC1, EPCAM, EPHA4, EPS15, ERO1A, ESYT2, EVL, EXOC2, EXOC4, EXT1, EZH2, FAM13B, FANCM, FBXL17, FBXL20, FBXW2, FER, FHIP1A, FLNA, FLNB, FN1, FNBP4,
FOCAD, FOXK1, FOXN3, FOXO1, FOXP1, FRYL, FXYD3, GAPDH, GART, GDI2, GFRA1, GIGYF2, GLCCI1, GLRX3, GNA14, GNPTAB, GPBP1, GPR107, GPR137C, GPSM2, GREB1, GRHL2, GRN, GSK3B, GTF3C2,
H1-10, H3-3B, HDAC4, HDGF, HEATR5B, HECTD4, HELZ, HERC2, HERC4, HIF1A, HIPK2, HMCN1, HNRNPC, HNRNPD, HP1BP3, HS3ST3A1, HSP90B1, HSPA5, IBTK, IFI27, IFI6, IFITM3, IGSF1, IQCK, IRS1,
ISG15, ITGA2, ITGB1, ITGB5, ITPR2, JARID2, KANSL1, KATNBL1, KDM2A, KDM2B, KIAA0232, KIAA0825, KIF13A, KIF14, KLC4, KMT2C, KMT2E, KMT5B, KNTC1, KTN1, KYNU, L2HGDH, LAMP2, LARP4, LEO1,
LEPROT, LGALS3BP, LOC112694756, LONRF2, LRIG1, LRP1B, LSM14A, LSR, LYPD6B, MACO1, MAML3, MAP2K5, MAP3K1, MAP3K20, MAP4K3, MAP4K5, MAP7, MAPK9, MAPT, MARK3, MAZ, MBNL1, MED13, MEGF9, MICU2,
MIS18BP1, MKI67, MLEC, MLXIP, MYB, MYBL1, MYO10, MYO16, MYO9A, MZT2B, NAALADL2, NALF1, NAV2, NCAPG2, NCOA2, NEBL, NECTIN2, NEMF, NIN, NOTCH2, NPRL3, NRP1, NSD1, NSD2, NT5C3A,
NUCKS1, NUMA1, NUP107, NXNL2, ODF2, OGA, OSBPL10, PABPC1, PARD3, PARD6B, PARP14, PARP4, PATJ, PBX3, PDE7A, PGR, PHACTR4, PHF14, PHGDH, PHIP, PIAS1, PICALM, PIK3C2A, PIK3CB, PIK3R1,
PIP5K1A, PITPNA, PITPNC1, PKN2, PLOD2, PMEPA1, POGZ, POLR1A, PPDPF, PPM1E, PPM1H, PPP1R13B, PPP2R5C, PPP2R5E, PPP3CB, PPP4R3A, PPP6R2, PRC1, PRLR, PRMT3, PRR11, PRSS23, PSEN1, PSPC1, PTBP3,
PTEN, PTGES2, PTGES3, PTK2, PTPRA, PUM1, PUM2, PXDN, QKI, RAB31, RAB6A, RABGAP1, RABGAP1L, RAD21, RALGAPA1, RALGAPA2, RASA2, RBBP4, RBPMS, RC3H1, RDX, REX1BD, RGS6, RHOBTB3, RIGI,
RNF130, ROCK1, RORA, RPL10A, RPL12, RPL15, RPL26, RPS17, RPS21, RPS3, RPS6, RPS6KA3, RPS9, RPSA, RTF1, RTN3, S100A11, SBF2, SBNO1, SCAI, SCD, SCFD2, SCUBE2, SDK1, SEC11A,
SEC31A, SEMA3C, SENP6, SERPINA3, SETD2, SETD5, SFTPA2, SHTN1, SIDT1, SIPA1L3, SKA2, SLC22A23, SLC25A5, SLC35F5, SLC43A2, SLC4A7, SLC52A2, SLC6A4, SLF2, SLMAP, SMARCA2, SMC4, SMG1, SNF8, SNX6,
SPG11, SPPL2A, SPTBN1, SPTLC2, SREBF2, SRGAP1, SRGAP2B, SRPK2, SRPRB, STAT1, STMN1, STRBP, STX8, SULF2, SVIL, SYNE2, SYTL4, TACC3, TANC2, TAOK1, TBCA, TBCD, TBL1X, TBL1XR1, TCF20,
TCF3, TECPR2, TESK2, TET2, TFAP2C, TFDP2, TGFB2, THADA, THOC2, TJP1, TLK2, TLN2, TMED8, TMEM164, TMOD3, TMSB10, TNPO3, TOP1, TRA2A, TRAPPC10, TRAPPC9, TRIM33, TRIM37, TRIO, TRIP11,
TRPM7, TSC22D1, TSPAN14, TUBA1B, TUBB, TUBD1, TULP4, UBAP2, UBC, UBE2D2, UBE2K, UBE4B, UBR2, UBR3, UBR5, UNK, USP32, USP34, UTP20, VAPB, VPS13A, VTI1A, VWA8, WAPL, WDFY3,
WDPCP, WDR20, WDR26, WWC2, WWP2, XPO4, XPOT, XRCC4, XYLT1, YAP1, ZC3H14, ZCCHC7, ZDHHC20, ZDHHC24, ZFC3H1, ZFP36L2, ZFP64, ZMYM2, ZMYND8, ZNF124, ZNF292, ZNF652, ZNF782, ZRANB1, ZZZ3
